Organism: Homo sapiens
Source: Enrichr library LINCS L1000 Chem Pert
Set type: genes differentially expressed after treatment with a drug or compound
Resource: https://clue.io/

Up-regulated or higher (82):
ABI2, ACD, ALDOA, ALG12, ASPN, ATP11B, ATP2A3, BCLAF1, BRD3OS, C5, CCND2, CEP76, CPD, CYLD, DAP, DECR2, DNMT1, DPT, EI24, EXOSC4, FBXO24, FSD1, FTSJ1, GAPDH, GTPBP8,
H2BC8, HMGA2, HNRNPDL, HSPA14, IFI44L, IGF1R, IGHM, IL16, ISYNA1, ITGB1BP1, ITPR1, KAT7, KATNA1, KAZN, KCNF1, KHDRBS3, KRT19P2, LMX1B, LOC100499177, LOX, MARS1, MBD2, MBNL1, MLNR, MPP3,
MPZL1, NPM1, OGFRL1, OPTN, PMS2P1, PRPF18, PRR16, PRY, PTMA, SCYL3, SFRP1, TAPBPL, TCP11L1, TFCP2, TJAP1, TM9SF1, TRAM2, UCP3, WNT6, WSB1, YME1L1, ZNF783, ZNF787, ZNF79, ZNF821,
ZNF83, ZNHIT2, ZNHIT3, ZNHIT6, ZRSR2, ZSCAN12, ZYX

Down-regulated or lower (47):
- AAK1 (AP2 associated kinase 1)
- ACRV1 (acrosomal vesicle protein 1)
- ADAMTS7 (ADAM metallopeptidase with thrombospondin type 1 motif 7)
- ADM (adrenomedullin)
- ALDH3A2 (aldehyde dehydrogenase 3 family member A2)
- ALDH3B1 (aldehyde dehydrogenase 3 family member B1)
- ALDH6A1 (aldehyde dehydrogenase 6 family member A1)
- AMZ2 (archaelysin family metallopeptidase 2)
- AP1M2 (adaptor related protein complex 1 subunit mu 2)
- AQP1 (aquaporin 1 (Colton blood group))
- ARHGAP35 (Rho GTPase activating protein 35)
- ARID1A (AT-rich interaction domain 1A)
- ARL2BP (ARF like GTPase 2 binding protein)
- ARMH3 (armadillo like helical domain containing 3)
- ASMT (acetylserotonin O-methyltransferase)
- ATF4 (activating transcription factor 4)
- B4GALT3 (beta-1,4-galactosyltransferase 3)
- BABAM2 (BRISC and BRCA1 A complex member 2)
- BATF (basic leucine zipper ATF-like transcription factor)
- BEND5 (BEN domain containing 5)
- CA5BP1 (carbonic anhydrase 5B pseudogene 1)
- CACNA1I (calcium voltage-gated channel subunit alpha1 I)
- CALU (calumenin)
- CASP10 (caspase 10)
- CASP2 (caspase 2)
- CBLB (Cbl proto-oncogene B)
- CENPS (centromere protein S)
- CLDN7 (claudin 7)
- COPZ2 (coat protein complex I subunit zeta 2)
- CPNE6 (copine 6)
- CRB1 (crumbs cell polarity complex component 1)
- DCTN5 (dynactin subunit 5)
- DLEC1 (DLEC1 cilia and flagella associated protein)
- DNTTIP2 (deoxynucleotidyltransferase terminal interacting protein 2)
- DPY19L4 (dpy-19 like 4)
- DRD1 (dopamine receptor D1)
- DSG2 (desmoglein 2)
- EPB41L1 (erythrocyte membrane protein band 4.1 like 1)
- ERBB3 (erb-b2 receptor tyrosine kinase 3)
- FGFR2 (fibroblast growth factor receptor 2)
- HADHB (hydroxyacyl-CoA dehydrogenase trifunctional multienzyme complex subunit beta)
- HPCAL4 (hippocalcin like 4)
- IFNA2 (interferon alpha 2)
- NUP133 (nucleoporin 133)
- NXT1 (nuclear transport factor 2 like export factor 1)
- PIN1 (peptidylprolyl cis/trans isomerase, NIMA-interacting 1)
- ZNF287 (zinc finger protein 287)

Gene list: CPC001 HCC515 24H-rutin-10.0
